estradiol-1633
Homo sapiens, Harmonizome dataset CMAP Signatures of Differentially Expressed Genes for Small Molecules

Set type: small molecule perturbation
Association: gene-small molecule associations by differential expression of gene following small molecule perturbation
Measurement: gene expression by microarray

Increased expression (97):
SORBS3, BGN, SSTR4, TAP2, CYTH1, GRK5, PTPRS, ALDH1B1, TCP11L1, CCDC85C, MYBL1, SLC4A4, CLCN2, COX6A2, PPP1R15A, SPPL2B, SPAM1, TBX10, SMAD4, RAD52, EGR3, NEK9, DNAH17, BAZ1B, TAF1,
ZFTRAF1, TMEM212, DGKE, TTLL5, GPR107, LPCAT3, MYCL, ZNF611, LRRFIP1, AMPH, CAVIN1, SGK1, H1-3, LAMB3, MPO, YIPF4, RNF170, RGS12, DGAT1, CDC42EP2, CD82, SWAP70, MARK4, STAG3L4, HLA-C,
VAC14, PDZK1, MGAT3, BCL2L11, TFF2, PPP2R3A, ETV7, RAD54B, APBB2, DNAJA4, ACTL8, NR4A1, SEMA4G, VGF, PPP1R37, CASP2, DAPP1, ANKRD6, CCDC88C, SSBP3, IL1RAPL2, WDTC1, WSCD1, NPY1R, BAHCC1,
SAFB2, HOMER3, CA12, PEX5, RGS10, CBLIF, APLP1, LHX1, RPGRIP1L, HOXC4, CYRIB, TAOK2, B4GALT6, PLXNB3, PLCB1, TRIM25, FAXDC2, ZC3H7B, HLA-DRB6, HSPA1L, MYL4, RPS4Y1

Decreased expression (100):
ABHD18, ACTR3B, ADAM15, ADORA2B, ANXA1, AP1G2, APPL1, ARHGAP12, ARL15, ASB9, ATP11B, BBS7, BICRA, BTBD2, C11orf68, C1orf56, CCP110, CHST7, CLASP1, CLASRP, CRISPLD2, DSE, EAF2, EFNA1, ENTPD7,
FAAP100, FAAP24, FADS3, FCHSD2, FLJ22184, FMO4, FOXRED2, FPGS, FSD1, FZD4, GABPA, GCDH, GHR, GTF2I, GTF2IRD1, GTPBP2, GUSBP3, HOXC11, ID3, IKZF5, IRF6, KAT2A, KCTD20, KIZ, KLC2,
LIMA1, MANBA, MAP3K20, METTL25B, MICALL2, MINPP1, MNX1, NABP2, NHEJ1, NPM3, NUP62CL, OR7E47P, PACSIN2, PAN2, PCTP, PCYT2, PDZRN3, PER3, PGPEP1, PHACTR4, PLCG2, POLR1B, PRKAB2, PRR15L, RFNG,
RHBDF2, RIPK4, RLF, SCAMP4, SHARPIN, SHPK, SLC12A7, SLC29A2, SLC6A14, SMPDL3B, SNAPC2, SNX16, SQOR, SYNGR3, TCTN1, TOP6BL, TPRA1, TPST1, TRAF6, TRPM4, TSPYL2, WDR19, ZC3H3, ZNF654, ZNF85
